# Regulating Interleukin-2 Engineered Clamps GSE64713 2

Organism: Homo sapiens
Source: Enrichr library RNAseq Automatic GEO Signatures Human
Set type: genes differentially expressed between conditions of a GEO RNA-seq study

Up-regulated or higher (250):
AC013461.1, ADAM19, ADARB1, AEN, AFDN, AHR, AK4, ALDH1B1, AMD1, AMOTL1, ANXA2, ARHGAP11A, ARPC5L, ARSB, ATAD3A, ATAD3B, ATP8B4, B3GALNT1, B4GALT2, BDH1, BEND3, BYSL, C3orf18, CASP10, CCL3,
CCND2, CCND3, CCNI2, CCT2, CCT5, CCT6A, CD40LG, CDC25A, CDC6, CDK6, CEACAM1, CGAS, CH507-42P11.8, CHAC1, CHAC2, CISH, CITED4, COLGALT1, CPNE5, CREM, CRIM1, CSF2, CTPS1, CTSH, CUX2,
CYP1A1, CYP51A1, DCTPP1, DCUN1D3, DESI1, DHX33, DNAJC6, DPP4, DUSP5, DUSP6, EBNA1BP2, EBP, EGFL6, EIF4A1, ELOVL6, ENOX1, ERI1, ERO1A, ETV7, EXOSC7, FBXO6, FGFRL1, FKBP11, FKBP4, FOSL1,
FOXP3, GARS1, GEMIN4, GJB2, GNB4, GNL3, GOLGA7B, GOLGA8N, GPAT3, GPD1L, GRPEL1, GZMA, HBEGF, HEG1, HEMK1, HK2, HNRNPAB, HPDL, HRH2, HSP90AB1, HSPD1, HSPE1, HTATSF1, IDI1, IER3,
IL17F, IL1RAP, IL2RA, IRF4, KIAA0040, KIAA0408, LAPTM4B, LDHA, LDLR, LIF, LRP8, LRRC3, LRRC59, LTA, LTB, MAFG, MANF, MAPKAPK3, MB21D2, MCMBP, MEOX1, MFSD2A, MIMS1, MMP25, MPP1,
MRPL17, MRTO4, MSH6, MSMO1, MTCL3, MTHFD1L, MTHFD2, NANS, NCR3, NCS1, NDFIP2, NEDD9, NEFH, NETO2, NFIL3, NIBAN2, NLN, NME1, NOLC1, NOM1, NOP16, NPTX1, NRROS, NUDCD1, NXT1,
ODC1, OSBPL3, OSM, PA2G4, PAICS, PAK1, PDIA5, PDSS1, PEA15, PER2, PFDN2, PFKP, PGAP1, PHTF2, PIM1, PLAU, PLXNA1, PMAIP1, POC1B, PPRC1, PRDX4, PRKX, PRMT1, PROB1, PTGER2,
PTGER4P2, PTGIS, PUM3, RAB11FIP1, RABGGTB, RANBP1, RFLNB, RP11-382A20.3, RP5-862P8.2, RPS6KA5, RRAS2, RRBP1, RRP7BP, SCARB1, SCD, SDF2L1, SELENOI, SFXN1, SGK1, SH2B3, SLC16A1, SLC17A9, SLC1A5, SLC20A1, SLC25A19,
SLC2A3, SLC35F3, SLC38A5, SLC39A8, SLC7A1, SLC7A5, SLC9A7, SMPD3, SNRPD1, SNX10, SOCS1, SOCS2, SOCS3, SPRED2, SQLE, SRSF7, SSBP4, STIP1, STX3, SUV39H2, SVIL, SYNE3, TLCD3A, TMEM273, TMEM97,
TNF, TNFRSF10A, TNFRSF12A, TNFSF10, TOMM40, TPM4, TRAP1, TRPM2, TSPAN15, TXN, TXNDC5, UCK2, UPP1, UTP4, VDAC1, VEGFA, WARS1, WDR12, WDR4, WIPI1, XBP1, YBX3, YRDC, ZBED2, ZBTB32

Down-regulated or lower (250):
ABCB1, ABCD2, ABCG1, ABHD4, ABLIM1, ABTB1, ACER1, ACP5, ADAMTS7P4, ADARB2, ADGRG1, ADGRG5, ADORA2A, AHNAK, AKAP5, AMIGO1, AMZ1, APBB1, AQP3, ARAP3, ARRDC2, ASB2, ATG2A, ATOSA, B3GALT4,
BBS1, BCL2L11, BCL6, BICDL1, BMF, BORCS6, BTN3A3, C11orf21, C16orf54, C1QTNF6, C20orf204, CABLES1, CACNA1I, CALCOCO1, CAMK4, CASS4, CAV1, CCDC28A, CD27, CD6, CD82, CD84, CDC14B, CDH1, CDKN1B,
CH17-472G23.4, CHGB, CHRNA6, CLIP3, CLMB, CMKLR1, COL5A3, COLGALT2, CPNE7, CREB3L3, CRYBB1, CTB-133G6.1, CTD-2207O23.3, CTDSP2, CX3CR1, CYGB, DAPK2, DDI2, DKK3, DPEP2, DUSP16, DYRK1B, EDAR, EEIG1, EHD1,
ELK3, EPB41, EPHA4, EPHB6, ERCC6, ESPN, EVA1B, EVI2B, FAM171A1, FAM53B, FAM8A1, FBXO32, FCGBP, FCMR, FCRL6, FGD3, FGR, FHL3, FLVCR2, FOXO4, FRAT1, FRMPD3, GATA6, GBA1, GFPT2,
GGA2, GGACT, GLCCI1, GPA33, GPR155, GPR55, H2AC25, H2AC6, H2BC21, H2BC5, HBP1, HDAC5, HMGB3P32, HMOX1, HS3ST3A1, ID3, IER5L, IGFLR1, IGHM, IKBKE, IL24, IL6R, IL7R, ING4, IRAG2,
ISY1-RAB43, ITGA1, JAML, KIAA0319L, KIAA0513, KLC4, KLHL24, KLHL3, KLRC4, KLRK1, LAT, LBH, LDLRAP1, LGR6, LIME1, LINGO3, LLNLF-173C4.2, LPAR5, LRRC56, LY9, LYST, MAP2K6, MARF1, MAST3, MGAT5B,
MPZL3, MTSS1, MTSS2, MTUS1, MVB12B, MXD4, NATD1, NHLRC4, NOG, NPTXR, NRCAM, NUAK2, OLFM2, PACSIN1, PARD6G, PARP8, PBXIP1, PCNX2, PDE4DIP, PDK2, PEAK3, PELI2, PFKFB3, PGM2L1, PIK3IP1,
PINK1, PLCH2, PLXND1, PNRC1, POU3F1, PRDM8, PRKACB, PTK7, PTPN22, PTPRJ, RAB30, RASA3, RGPD6, RGS2, RNF43, SCML4, SERINC5, SESN2, SESN3, SFRP5, SGSH, SH3RF3, SHF, SLAMF6, SLC1A4,
SLC28A3, SLC43A2, SLC5A3, SMPD1, SNPH, SNX33, SORL1, SOWAHD, SPOCK2, SQSTM1, SRGAP3, ST6GALNAC2, SUN2, SUOX, SYNE1, SYS1-DBNDD2, TBC1D2, TBC1D8, TCF7, TCP11L2, THBS1, TJP3, TMEM245, TMT1A, TOM1,
TP53INP1, TRANK1, TRIB1, TSC22D3, TTC22, UBE2H, UCP2, ULK1, VCAM1, VSIG1, VWF, WBP1, WHRN, XXBAC-BPG32J3.20, YPEL2, YPEL3, YPEL4, ZC3H12D, ZER1, ZFP36L2, ZNF358, ZNF541, ZNF683, ZNF75D, ZNF831

Study: GSE64713
